# FOS (DataSet_01_99)

Organism: Homo sapiens
Source: KnockTF
Method: differential expression after knockdown or knockout of a transcription factor or cofactor; direction is not given

Most changed genes, in the source's order (500):
CYTL1, ABCB5, ALAS2, MTMR7, IL33R, C5, MYADML, TSPYL2, MTMR3, SPNS3, EPSTI1, CYP26C1, OR4E2, PEG3, MGC16703, SDC2, LOC100192426, PIP5K1A, MYL1, DDI1, PALM2AKAP2, MYBPC2, SLC22A10, PLK3, RBP5,
ZNF90, PSAPL1, CACNG6, ASPDH, CNR2, HTR3D, GTSF1L, LTB, FLJ34208, PRR29, PIRT, LINC01551, APOD, BMP5, DSCAML1, PRR35, TUT7, RBM44, LATS1, ENPP7, CFAP95, ART4, TRIM64, SERPINC1, TEX14,
KPNA7, APOE, ITLN1, SOX21, AFAP1L1, GYPA, LY6S-AS1, KRTAP1-1, SH3PXD2A, SEMA7A, RSPH1, CYS1, COL3A1, SNORA46, NEURL3, OLFML3, RYR2, GJA1, STAT5A, OPRK1, FOXA3, UPK1A, KIAA0408, IGF2BP1, SLC2A9,
SLC25A18, CAPN8, PID1, DEFB122, SACK1A, GSDMA, SPEN, GUCY2F, SEPTIN7P2, SNAR-C4, CFAP57, CLDN14, DNAH7, SEMA3D, AQP6, CD7, TERB2, CDO1, ZNF699, TMPRSS7, FOLR1, SLC38A11, SHC2, NTSR1, KIF6,
MMP11, DNAI7, DRC3, TMEM139, PPIL6, HTR1F, SERPINA5, HRCT1, NPAS3, KRT4, SCTR, TRIM63, CHRDL2, NCF2, GLDC, ISX, LDLRAD1, GAPDHS, CKM, DPPA2, TEX19, EBI3, HPN, HS3ST1, ADAM30,
CGA, LHFPL6, RELB, CLIP4, TPM2, NUDT16L2P, ACP5, CFAP77, KCNE2, RNF207, DNER, TNFRSF4, UPK3A, SALL4, OLFML2A, BIRC3, DIO1, MGP, CFAP69, SPATA31C2, SLC16A5, S100A7, PCDH19, GABBR2, HOXB9,
MS4A6A, FAT4, C6, CYRIA, TBX4, INAVA, SPEF1, CYP27C1, TMEM213, LINC02875, NUPR1, ACHE, LMOD3, KLF3-AS1, LTC4S, STRA6, FAM194C, TBXAS1, ARHGEF4, SELENOM, CCN5, PJVK, IFIT2, LY6E-DT, EDN2,
IL11, SMIM21, APOL3, CFHR5, FAM149A, UPK3B, RND3, RGS11, SLIT1, APOC1, SPINK4, FZD10, SLEAR, LOC283663, LIPH, H4C7, NEAT1, CFAP91, ZBBX, C6orf15, IL22RA1, FER1L4, POU2AF2, ANXA8L1, MGAT4C,
UGT2B11, RGS22, CHRD, TGFBR3, BIN1, ACO2, MRC2, C3orf52, LOC646214, USH1G, FAM167A, CCDC9B, TMEM63C, HOXA11-AS, PLSCR4, FLRT1, HOXB2, PTTG3P, DDR2, PLCB2, LRRIQ1, ABCC8, MEF2C, C4orf17, MATN3,
TNFAIP3, UTS2B, GPR179, GNA15, MYOC, PLAAT4, CCN4, KCNE4, ST3GAL5, HAR1B, UPK2, RTP4, DDIT4, CTSO, CFB, STUM, RDH12, TRMT6, MATN2, CENPK, ASCL3, ARMH1, LOC643650, ICAM1, C19orf18,
DNAH5, GBP3, SPP2, C2CD4B, SCARNA9, IL20, CEACAM1, VIL1, GATA4, APCDD1, TMEM190, ENTPD3, VSIG8, PSCA, SPAG17, ACP3, TNNT2, CEACAM5, BASP1-AS1, ROPN1L, CHAT, PALM3, TMBIM1, TCF15, DLX4,
TNS4, TPPP3, ADHFE1, LOC729080, CAPN5, FLJ44511, COL19A1, OR4F13P, CCL5, CFAP300, MCM10, GSTA5, COX8C, MYH16, SMARCD3, RASAL1, TMEM37, TSHZ2, CCL2, MYO15B, CXCR5, SCUBE3, S100A6, BNIPL, HASPIN,
DIO2, CFAP92, LCAT, FNDC5, PSG9, E2F5, PCDHA6, MIR503HG, FFAR3, FAM78A, EPCIP, DAPP1, LOC375190, NPY5R, KRT86, HOXA13, ADAMTS9, SCD5, ZNF853, BMPER, IL18RAP, AACSP1, ARMC12, FBXO2, BSX,
SCARNA17, ARSJ, CAPG, PRSS35, ZNF649, LOC729177, KLF2, ASCL1, ACACB, LOC400891, GALNTL6, KCNJ12, TMEM266, FOXQ1, LRRC52, MYO7A, TSPO2, RGPD1, PKD1L2, SNX24, PSG1, RAD51, TFDP3, OR1K1, WFDC5,
LANCL3, KCNK4, MAP3K12, NTF4, SRGAP3, DPPA3, CYYR1, DCK, AVP, ANKRD1, LRRC10B, HLA-DMB, CORO2A, PPP1R14C, XKRX, CFAP53, RYR1, LPAR5, DIO3, FANK1, CNIH3, SERPINE2, FLYWCH2, RP2, DISC1,
PCSK4, ADCY10, PRODH, MAGI2, SUSD1, SNAI2, DOCK11, SLC67A1-AS, NLGN1, NACAD, ERAP2, CBLN3, UBA7, RAD51AP1, BAIAP3, GRHL3, HSD17B11, IL19, FAM3D, FYTTD1, ANKRD35, OPALIN, TRIM54, MAPT, SEC31B,
PKIB, LVRN, SCRT2, OBP2A, ZNF469, GLRX, HSPG2, NOVA2, NUAK2, TNFAIP2, GFPT1, CHGA, ARHGAP22, JDP2, AFAP1L2, STAT6, CCDC138, PDIA5, PTGIS, LRRC2, FAM111B, EPB41L4B, MBL2, KLK1, FNDC11,
ITGA2, MYLK4, TSPEAR-AS1, ACVR1C, NPY1R, PLEKHH2, APC2, COPS8, SLC22A15, KCNJ4, IRF1, ENHO, MUC20, BNC2, PLCE1, FBLIM1, DIPK1B, LRRC38, CPZ, MYCN, ACOXL, ZMYND15, IFIT3, PLA2G10, GUCY2GP,
POLE2, STING1, PROC, MYO15A, MYRF-AS1, MAB21L4, LAMC2, FAM234B, PTN, RASD1, KNDC1, P2RY12, HOXC5, KHK, ADCY7, CHRM3, LOC338817, CFAP251, SNORA23, SLC25A5, BCAS1, RIPOR3, CAPN12, CBX5, FAM153A,
KLK6, ZMYND10, RASGRP3, FRMPD2, LAIR2, GJB5, TANGO6, PLA2R1, ABCC4, KCNB1, RAB36, EMID1, LY6H, MYLK3, NOG, CGN, CECR7, CLEC4GP1, E2F2, DLX3, CDHR4, RHBG, GPM6A, LINC01555, LOC283050
